Set: CRCGN013_HEPG2_24H:A03
Species: Homo sapiens
Database: Harmonizome dataset Carcinogenome Chemical Perturbation Carcinogenicity Signatures
Description: DMSO perturbation at 24 h in HEPG2 (Carcinogenome)
Set type: small molecule perturbation
Association: gene-small molecule perturbation associations by differential expression of gene following small molecule perturbation
Measurement: gene expression by L1000 assay

Increased expression (14):
TREM1 ABCC5 STIMATE ADGRE5 MAPKAPK5 DYRK3 CHN1 RAB11FIP1 MAPKAPK2 SFTPB LYN SSBP2 CCNF JADE2

Decreased expression (20):
CCNB2, CDC20, TLCD3A, TIMM9, NRIP1, PPP2R5E, CD320, TARBP1, CRELD2, OXA1L, POLR2I, ST6GALNAC2, LDHD, HERPUD1, EGF, TXNRD1, ZDHHC6, ELOVL1, DHRS7, IGFBP6
